Set: Pten KO mouse GSE29010 sample 2745
Species: Mus musculus
Database: Enrichr library Gene Perturbations from GEO
Study: GSE29010
Set type: genes differentially expressed after knockdown, knockout, mutation or overexpression of the named gene
Resource: http://www.ncbi.nlm.nih.gov/geo/

Up-regulated or higher (236):
H2az2, Cda, Stac2, Dusp14, Myg1, Aldh3b1, Gdf15, Ppl, Syt17, Hexd, Fbxo2, Ccn3, Cdkn2a, Plac8, Adss1, Fbln1, Ezr, Junb, Gjb4, Pde4b, Gmnn, Sesn3, Hmgb2, Rspo1, Wfdc12,
Itga3, Pdk1, Gsta2, Mcm4, Eps8l2, Tcim, Hmgn2-ps1, Ldhb, Clec11a, Pbk, Pkdcc, Plec, Cbr2, Tmem176a, Racgap1, Mmp10, Hoxb9, Aldh3a1, Gstt3, Il33, Pcbd2, Lrrc40, Cdc25b, Arrb2, Pfkm,
Snai1, Tnfrsf9, Ankrd33b, Chtf18, Kcnn4, Efna1, Podxl, Mmp3, Lbp, Slco1a6, Wasf1, Zfp395, Ntn1, Sytl2, Park7, Nos2, Sass6, Epb41l4a, Blnk, Msln, Foxa1, C8g, Ndrg1, Cd74, Eme1,
Ccna2, Il13ra1, Pdxp, Aebp1, Xlr3b, Phyhd1, H6pd, Unc119, Mgst2, Tcf19, Nudt14, Cks1b, Ablim1, Cfh, Atf3, Stc1, Vegfc, Wdr90, Ptn, Jarid2, Retreg1, Cenpa, Tmem98, Iqgap3, Zswim7,
LOC100504949, Ddt, Wfdc21, Il18, Acy3, Nrm, Rfc4, Cdh17, Il36a, Socs3, Ndrg2, Aox1, Tk1, Timeless, Nup107, Pex11a, Cenpq, Ca12, Mgll, Lamb3, Ift57, Itgb7, Chaf1b, Ube2c, Rhou,
Dnmt1, Anpep, Egln3, Xdh, Sord, Smc2, Cdc45, Cyp7b1, Orm1, Aldh2, Birc5, Rps6ka1, BC022960, Rfc5, Pfkl, Mylk, Tspan15, Nck2, Cyp2f2, Ets2, Pf4, Ogfod3, Selenoh, H2-M3, Kif21a, Pradc1,
Pcolce2, Pnkd, Cxcl15, Isg20, Adgrg1, Slpi, Phex, Cks2, 2010204K13Rik, Aurkb, Ddah2, Mcm5, Pdlim4, Anp32a, Tnfsf13, Zic1, Cyba, Mmp13, Pola1, Cadm1, Cx3cl1, Card10, Ncaph, Nol3, Mmp9,
Adam8, Cct2, Plxnd1, Lig1, Map3k5, Gstm2, Ppbp, Aqp5, Cdc6, Ccn5, Chi3l1, Cd68, Lmo7, Abcc3, Ehd3, Cenpm, Bcar3, Phpt1, Lama5, Kcnab2, Slc11a1, Sectm1a, Xrcc6, Itga7, Eno3,
Raet1a, Rrad, Bbln, Vps37b, Hunk, Reep6, Csf2, Vnn3, Rsbn1, Cacna1g, Serpine2, Tmt1b, Ect2, Mgarp, Pim2, Arrb1, Dhrs1, Dhfr, Nrp2, Nt5dc2, Bnip3, Flt1, Ank3, Ercc6l, Csf3,
Hacd2, Yeats4, Uhrf1, Cenpk, Lonp1, Clmb, Nherf1, Phlda1, Pold2, Hcar2

Down-regulated or lower (364):
2610005L07Rik, 2610524H06Rik, 6820431F20Rik, Abi3bp, Acot1, Adam12, Adamts5, Adgre5, Adh1, Adh7, Adm, Akap12, Akap9, Akip1, Akr1c18, Aldh1a1, Aldh1a7, Angptl2, Ankrd44, Anxa8, Ap3m1, Apaf1, Apc, Arf2, Arhgdib,
Armcx1, Armcx3, Bnc1, Ass1, Ate1, Atp11c, Atp6v0e2, B3galnt1, B3gnt9, Bambi, BC022687, Bcl3, Bdnf, Bid, Bscl2, Bst2, Btbd3, C1galt1, C1ql3, C3ar1, C4bp, Calhm2, Calhm5, Cap2, Cavin2,
Cavin3, Cbr1, Ccn2, Ccnd1, Ccnd2, Ccng1, Cd109, Cd200, Cd302, Cd34, Cd44, Cd53, Cd80, Cdc23, Cdh10, Cdh11, Cdh2, Cdo1, Cdr2, Cemip, Ces2e, Ces2g, Cfap97, Cgref1, Ch25h,
Chmp1b, Chn1, Chst7, Clmp, Col11a1, Col1a2, Col2a1, Col4a1, Col4a2, Col5a2, Cpeb1, Crct1, Creb3l1, Crim1, Crip2, Csgalnact1, Cspg4, Cst6, Ctla2a, Ctps1, Ctsh, Cyp2j6, Dach2, Ddit4l, Dipk1b,
Dkk3, Dnaja4, Dnm3os, Dpysl3, Dram1, Dynlt3, Elf1, Eno2, Epha4, Ephx2, Epm2aip1, F3, Fabp5, Fabp7, Fads2, Fads3, Fam110c, Fam13b, Fas, Fbln5, Fbn1, Fgf7, Fhdc1, Fhl1, Fkbp7,
Fmr1, Foxc2, Foxg1, Fstl3, Fxyd5, Fzd8, G6pc3, Galnt1, Gap43, Gas6, Gask1b, Rgs16, Ggta1, Gmfb, Gnai1, Gnpda2, Gnptab, Golga4, Golim4, Gphn, Grb14, Gria3, Gspt2, Gusb, H19,
H2-T23, H2bc13, H3c14, H3c15, H3c4, H4c8, Hdgfl3, Hebp1, Hipk3, Hoxd8, Hp, Hs6st2, Htatip2, Ifit1, Ifit2, Ifit3, Igfbp2, Iigp1, Ikbkg, Il6, Il6st, Il7, Impact, Inhbb, Ino80c,
Irf9, Irgm1, Isg15, Itm2a, Jak1, Kank3, Kctd12, Kdelr3, Kitl, Klf4, Klhdc8a, Klhl24, Klhl7, L1cam, L3hypdh, Lama4, Lats1, Lce3a, Lcmt2, Ldaf1, Leprot, LOC100504837, Loxl1, Loxl2, Ltbp2,
Lysmd2, Fez1, Mageh1, Man1a, Man2a1, Map3k8, Map4k5, Ebf3, Mast2, Medag, Meg3, Mfap5, Mgp, Mid2, Mmp14, Mmp16, Morc4, Mospd1, Mospd2, Mustn1, Myl9, Nap1l2, Ndn, Ndrg4, Ndst1,
Ngef, Nid1, Nid2, Nkd2, Npdc1, Npr3, Npy1r, Nqo1, Nr2f1, Nrep, Nrp1, Olr1, Osmr, Osr1, P3h1, P3h3, Papss2, Pard6g, Parp12, Parp3, Pcdhb16, Pcdhb17, Pcdhb9, Pde1a, Pdf,
Pdgfrb, Penk, Perp, Pitx2, Pkia, Plscr2, Plxdc2, Plxna1, Plxna2, Pmaip1, Pml, Prelp, Prkar1b, Prkg1, Prl8a9, Prrx1, Prss23, Ptprg, Qng1, Rab18, Rab23, Rab29, Rbp1, Reck, Renbp,
Repin1, Rian, Rictor, Ripk3, Ripor2, Rnase4, Rnf14, Ro60, Rp2, Rras2, Rspo2, Rtl8c, Rtp4, Runx1t1, S1pr3, Samd4, Scmh1, Sema3c, Serinc1, Serpina3n, Serpinb9b, Serpinb9g, Serpinb9h, Serpine1, Serping1,
Sfrp1, Sgpl1, Sh3bp5, Slc19a2, Slc22a4, Slc24a3, Nat2, Slc39a6, Slc66a3, Slit2, Slit3, Smpdl3a, Snhg14, Snta1, Snx2, Sprr2f, Srpx2, Ss18, Stat2, Stmn2, Suco, Svep1, Tagln, Tcaf2, Tceal1,
Tfpi, Tgoln1, Tgoln2, Thbd, Thbs1, Timp1, Timp3, Tlr1, Tm4sf1, Tmeff2, Tmem185b, Tmem223, Tmem35a, Tmem47, Tmod3, Tnc, Tnfrsf22, Tnfrsf23, Tollip, Top2b, Tram1l1, Trim35, Tspan6, Ttc39b, Tubb2a-ps2,
Tubb2b, Tubb3, Txndc16, Uchl1, Ugcg, Usp18, Usp24, Vcan, Vcl, Zfp105, Zfp110, Zfp146, Zfp422, Zfp521
